CB-13-ZM96_1uM
Homo sapiens, Harmonizome dataset NIBR DRUG-seq U2OS MoA Box Gene Expression Profiles

Dose=1uM, 5-chloro-N2-(4-(1-cyclopropylpiperidin-4-yl)-2-fluoro-5-methylphenyl)-N4-(5-methyl-1H-pyrazol-3-yl)pyrimidine-2,4-diamine (Novartis, 44612496)

Link: https://pubchem.ncbi.nlm.nih.gov/compound/44612496
Set type: drug perturbation
Association: gene-drug perturbation associations by differential expression of gene following drug perturbation
Measurement: gene expression by RNA-seq

Increased expression (56):
- RPL35 (ribosomal protein L35)
- C19orf33 (chromosome 19 open reading frame 33)
- RPL13A (ribosomal protein L13a)
- TIMP1 (TIMP metallopeptidase inhibitor 1)
- RPL28 (ribosomal protein L28)
- HCFC1R1 (host cell factor C1 regulator 1)
- RPL11 (ribosomal protein L11)
- TMSB10 (thymosin beta 10)
- EEF1D (eukaryotic translation elongation factor 1 delta)
- SERF2 (small EDRK-rich factor 2)
- S100A2 (S100 calcium binding protein A2)
- RPS4X (ribosomal protein S4 X-linked)
- RPL12 (ribosomal protein L12)
- RPL3 (ribosomal protein L3)
- PFDN5 (prefoldin subunit 5)
- EEF1A1 (eukaryotic translation elongation factor 1 alpha 1)
- NPC2 (NPC intracellular cholesterol transporter 2)
- IFI27L2 (interferon alpha inducible protein 27 like 2)
- RPL15 (ribosomal protein L15)
- RHOB (ras homolog family member B)
- GPX4 (glutathione peroxidase 4)
- NOP53 (NOP53 ribosome biogenesis factor)
- RPS15 (ribosomal protein S15)
- SELENOM (selenoprotein M)
- KRT17 (keratin 17)
- RPL19 (ribosomal protein L19)
- CCN2 (cellular communication network factor 2)
- SERPINE1 (serpin family E member 1)
- NNMT (nicotinamide N-methyltransferase)
- RPL10A (ribosomal protein L10a)
- RPS9 (ribosomal protein S9)
- RPL37 (ribosomal protein L37)
- TUBA1A (tubulin alpha 1a)
- RPL23 (ribosomal protein L23)
- APOBEC3B (apolipoprotein B mRNA editing enzyme catalytic subunit 3B)
- PMEPA1 (prostate transmembrane protein, androgen induced 1)
- ARF6 (ARF GTPase 6)
- C12orf57 (chromosome 12 open reading frame 57)
- FAU (FAU ubiquitin like and ribosomal protein S30 fusion)
- MRPS21 (mitochondrial ribosomal protein S21)
- RPS3 (ribosomal protein S3)
- S100A6 (S100 calcium binding protein A6)
- TSPO (translocator protein)
- LY6E (lymphocyte antigen 6 family member E)
- RPL18A (ribosomal protein L18a)
- RPL4 (ribosomal protein L4)
- TSTD1 (thiosulfate sulfurtransferase like domain containing 1)
- MRPL13 (mitochondrial ribosomal protein L13)
- RACK1 (receptor for activated C kinase 1)
- RPS8 (ribosomal protein S8)
- UBA52 (ubiquitin A-52 residue ribosomal protein fusion product 1)
- ETHE1 (ETHE1 persulfide dioxygenase)
- MAST3 (microtubule associated serine/threonine kinase 3)
- NME3 (NME/NM23 nucleoside diphosphate kinase 3)
- IDH2 (isocitrate dehydrogenase (NADP(+)) 2)
- RPL7A (ribosomal protein L7a)

Decreased expression (62):
- AK1 (adenylate kinase 1)
- EIF2B1 (eukaryotic translation initiation factor 2B subunit alpha)
- DDIT4 (DNA damage inducible transcript 4)
- RBM3 (RNA binding motif protein 3)
- HSP90AB1 (heat shock protein 90 alpha family class B member 1)
- DNAJC5 (DnaJ heat shock protein family (Hsp40) member C5)
- CRABP2 (cellular retinoic acid binding protein 2)
- PHF19 (PHD finger protein 19)
- CDCA8 (cell division cycle associated 8)
- RNF187 (ring finger protein 187)
- KRT75 (keratin 75)
- HNRNPC (heterogeneous nuclear ribonucleoprotein C)
- HNRNPH1 (heterogeneous nuclear ribonucleoprotein H1)
- RBM14-RBM4 (RBM14-RBM4 readthrough)
- EDN2 (endothelin 2)
- SF3B3 (splicing factor 3b subunit 3)
- CDPF1 (cysteine rich DPF motif domain containing 1)
- UPP1 (uridine phosphorylase 1)
- SS18 (SS18 subunit of BAF chromatin remodeling complex)
- UBE2C (ubiquitin conjugating enzyme E2 C)
- RBM10 (RNA binding motif protein 10)
- CALCOCO2 (calcium binding and coiled-coil domain 2)
- EIF6 (eukaryotic translation initiation factor 6)
- FAM107B (family with sequence similarity 107 member B)
- EEFSEC (eukaryotic elongation factor, selenocysteine-tRNA specific)
- SLC25A21 (solute carrier family 25 member 21)
- CHD4 (chromodomain helicase DNA binding protein 4)
- EWSR1 (EWS RNA binding protein 1)
- SRSF3 (serine and arginine rich splicing factor 3)
- PSMD8 (proteasome 26S subunit, non-ATPase 8)
- UQCRFS1 (ubiquinol-cytochrome c reductase, Rieske iron-sulfur polypeptide 1)
- FUS (FUS DNA/RNA binding protein)
- UBOX5 (U-box domain containing 5)
- ERBIN (erbb2 interacting protein)
- JPT1 (Jupiter microtubule associated homolog 1)
- BIRC5 (baculoviral IAP repeat containing 5)
- ERH (ERH mRNA splicing and mitosis factor)
- C9orf85 (chromosome 9 open reading frame 85)
- USP39 (ubiquitin specific peptidase 39)
- HSD17B4 (hydroxysteroid 17-beta dehydrogenase 4)
- MCM3 (minichromosome maintenance complex component 3)
- CDCA2 (cell division cycle associated 2)
- TPM1 (tropomyosin 1)
- ACTG1 (actin gamma 1)
- GLS2 (glutaminase 2)
- CHKA (choline kinase alpha)
- BMS1 (BMS1 ribosome biogenesis factor)
- CENPM (centromere protein M)
- ARF1 (ARF GTPase 1)
- HNRNPD (heterogeneous nuclear ribonucleoprotein D)
- PRPF8 (pre-mRNA processing factor 8)
- PPY (pancreatic polypeptide)
- LIN28A (lin-28 RNA binding posttranscriptional regulator A)
- TIMM13 (translocase of inner mitochondrial membrane 13)
- PSRC1 (proline and serine rich coiled-coil 1)
- MED10 (mediator complex subunit 10)
- DDB1 (damage specific DNA binding protein 1)
- SMG1 (SMG1 nonsense mediated mRNA decay associated PI3K related kinase)
- HYLS1 (HYLS1 centriolar and ciliogenesis associated)
- DEPDC1 (DEP domain containing 1)
- NACC2 (NACC family member 2)
- CHAC1 (ChaC glutathione specific gamma-glutamylcyclotransferase 1)
